# CPC006 A549 24H-curcubitacin i-10.0

Organism: Homo sapiens
Source: Enrichr library LINCS L1000 Chem Pert
Set type: genes differentially expressed after treatment with a drug or compound
Resource: https://clue.io/

Up-regulated or higher (53):
ACTL8, ADD3, AP3S2, APOBR, ARSD, ATP2C1, BHLHE40, C2CD5, CCDC106, CCR9, CDC25B, CDHR1, CITED2, COL1A1, CROCC, CTBP2, CYP3A43, DCAF6, EPHA3, EPHA7, ERAP1, FAM149B1, FOXC2, GABBR2, GLP2R,
GNA11, GUCY1B1, GUCY1B2, HOMER2, HSD17B11, ICAM3, IKBKB, IKBKE, INHBE, IRS4, LAMP5, LAP3, NPR1, NRXN2, OASL, PPP1CC, PRPF18, PTBP2, PTK2B, REEP5, SKIC2, SNCA, TATDN2, TCERG1, TRIM13,
VIPAS39, XK, ZWINT

Down-regulated or lower (65):
- ACTB (actin beta)
- ADAM17 (ADAM metallopeptidase domain 17)
- ADAM5 (ADAM metallopeptidase domain 5 (pseudogene))
- ADRB2 (adrenoceptor beta 2)
- AKR1C1 (aldo-keto reductase family 1 member C1)
- AKTIP (AKT interacting protein)
- ANKRD36BP2 (ankyrin repeat domain 36B pseudogene 2)
- ARL1 (ARF like GTPase 1)
- ASB1 (ankyrin repeat and SOCS box containing 1)
- ASTN1 (astrotactin 1)
- ATF4 (activating transcription factor 4)
- ATN1 (atrophin 1)
- ATP8B4 (ATPase phospholipid transporting 8B4 (putative))
- BABAM2 (BRISC and BRCA1 A complex member 2)
- BCL6 (BCL6 transcription repressor)
- C14orf93 (chromosome 14 open reading frame 93)
- C2CD2 (C2 calcium dependent domain containing 2)
- CACNA1I (calcium voltage-gated channel subunit alpha1 I)
- CCL18 (C-C motif chemokine ligand 18)
- CCR4 (C-C motif chemokine receptor 4)
- CD47 (CD47 molecule)
- CD86 (CD86 molecule)
- CDC16 (cell division cycle 16)
- CENPA (centromere protein A)
- CES3 (carboxylesterase 3)
- CNOT4 (CCR4-NOT transcription complex subunit 4)
- CPNE3 (copine 3)
- CRB1 (crumbs cell polarity complex component 1)
- CSGALNACT2 (chondroitin sulfate N-acetylgalactosaminyltransferase 2)
- DAXX (death domain associated protein)
- DCAKD (dephospho-CoA kinase domain containing)
- DEGS1 (delta 4-desaturase, sphingolipid 1)
- DPP4 (dipeptidyl peptidase 4)
- DRD1 (dopamine receptor D1)
- DUSP3 (dual specificity phosphatase 3)
- FN1 (fibronectin 1)
- GABRG2 (gamma-aminobutyric acid type A receptor subunit gamma2)
- GFI1B (growth factor independent 1B transcriptional repressor)
- GNB3 (G protein subunit beta 3)
- GPATCH3 (G-patch domain containing 3)
- GPLD1 (glycosylphosphatidylinositol specific phospholipase D1)
- GRK3 (G protein-coupled receptor kinase 3)
- GTF2A1 (general transcription factor IIA subunit 1)
- LAMA3 (laminin subunit alpha 3)
- MAPK13 (mitogen-activated protein kinase 13)
- MYL9 (myosin light chain 9)
- NALF2 (NALCN channel auxiliary factor 2)
- NENF (neudesin neurotrophic factor)
- NFIL3 (nuclear factor, interleukin 3 regulated)
- PAFAH1B3 (platelet activating factor acetylhydrolase 1b catalytic subunit 3)
- PLEKHH3 (pleckstrin homology, MyTH4 and FERM domain containing H3)
- PLEKHJ1 (pleckstrin homology domain containing J1)
- POP4 (POP4 ribonuclease P/MRP subunit)
- RETREG2 (reticulophagy regulator family member 2)
- SSBP2 (single stranded DNA binding protein 2)
- STAT5B (signal transducer and activator of transcription 5B)
- TFDP1 (transcription factor Dp-1)
- TIMM17B (translocase of inner mitochondrial membrane 17B)
- TOR1A (torsin family 1 member A)
- TP53BP2 (tumor protein p53 binding protein 2)
- WASF3 (WASP family member 3)
- WDR83OS (WD repeat domain 83 opposite strand)
- XBP1 (X-box binding protein 1)
- ZC2HC1C (zinc finger C2HC-type containing 1C)
- ZDHHC6 (zDHHC palmitoyltransferase 6)
